Gene list: AUDA
Species: Homo sapiens
Database: Enrichr library Proteomics Drug Atlas 2023
Set type: proteins whose abundance changes after treatment with a compound
Resource: https://www.nature.com/articles/s41587-022-01539-0

Up-regulated or higher (145):
OGG1, BRD10, SPIN4, ZNF580, AP5B1, FBXL16, ATXN7L3B, PTMA, MED12L, CSNK1G3, CRYBG2, ZFP30, UBTD1, SNX33, CLTA, MMADHC, FRRS1, CCDC77, AZGP1, ZNF185, CYBRD1, CASZ1, ENAH, WNT10B, CKM,
TNXB, DYNC2LI1, FARP2, ZMYND19, MACF1, DDIT4, TMEM179B, KCTD12, ZNF445, SAXO6, AKAP12, MALT1, C2CD3, SOCS2, ACOX1, MAZ, SLC7A5, NME6, SEZ6L2, TMEM161B, LRRC45, MICOS10, RAB28, SEMA4D, ADCY9,
FLCN, USP54, GPRC5C, INVS, NAV2, CST6, PKLR, ALPK3, AXIN2, ODC1, SP100, H1-2, TYSND1, ALKBH7, RMI2, CDC25B, FAM135B, UNC13D, F2RL1, KSR2, RPL11, SAYSD1, ANKRD40, ZFP62, CRIM1,
HMGCR, TRMO, LONP2, H3C1, NFU1, TET3, CTNND2, FANCM, BAHD1, SLC27A3, KCTD6, ATMIN, H1-5, RPL36A, SLC6A17, ZDHHC12, TASP1, DNAJC15, KDM4C, PLPP6, CDPF1, GRK5, RPL26, MAPK7, RIN3,
DEAF1, TMEM51, PTDSS2, LGALSL, OSCP1, EPB41L1, TAF9B, COPZ1, SAMTOR, PMS1, TET2, LMX1B, ZNF865, GPBP1L1, RNF17, NFKBIA, PLEKHA7, SLC3A2, FAU, ZFAND2A, MTSS2, RPS27A, H1-4, WWC2, CSRNP2,
ACP6, TSPAN4, F8, MGAT5, CELSR2, MAP4K4, NOP10, SCAPER, GAS6, FAM193A, SLC43A3, MCRIP2, CBLB, SPC24, ZBTB12, PRICKLE3, ZNF799, RPGR, FDXACB1, TPGS2

Down-regulated or lower (145):
LTBP1, VTN, MCOLN3, MYADM, MAP2, CD82, IKBKG, CPPED1, STMN2, COL6A3, CCDC57, TPM4, STYX, CTHRC1, SDHAF4, IGFBP3, CEMIP, FBXW2, DEPTOR, CRYM, DTNA, KCTD18, DALRD3, RAMAC, CELSR3,
SRCIN1, ESYT2, OSTF1, GGT7, ZNF8, NRBP2, PPP1R11, BLOC1S1, MDM2, DEDD2, TRAF3IP2, ACSL6, NFKBIL1, CRTC1, RBX1, WTAP, CDC37L1, ZFP36, LYSMD1, TAF1D, ZNF503, CYP27B1, TIMP3, UQCRB, SPTB,
PIP, USP27X, MCRIP1, ETS1, PSME1, XRCC5, ZNF410, PSMC1, BAG3, FTL, TBX3, CASP10, SNCA, FGFBP1, FBXW8, AKR1C3, PDLIM3, ACVR1B, MYH15, MAGEF1, CDC26, OASL, ABTB1, XRCC2, MFSD6,
CPE, TP53, C5, TNFAIP3, VEZT, NR4A2, KLC1, SNRPC, SLC26A11, CALD1, CLTB, CDKN1A, BLOC1S3, CGRRF1, IGSF8, LMCD1, FOSL1, CREBZF, MOCS2, MISP3, CYP1A1, ZSCAN5A, JPT2, NRBF2, SLC39A4,
IGBP1, CTSL, ELL3, GOLGA4, TNKS2, RFX7, SESN1, QTRT1, GPANK1, CNST, TANK, CLDN3, FABP6, MED30, MPV17, SF3B4, SARAF, MKX, PHLDA3, ATP5PF, PCLO, COL14A1, MED4, MSANTD4, CD46,
ZYX, PDRG1, RAP1B, SUPT3H, NEB, BCL6, CDKN1B, GORAB, CEP104, GDF15, FBXW5, NDUFA11, WIPI1, RNF41, ACSM3, ZNF395, SAMD8, PCDH1, ATXN2, PTGES
